# Miconazole

Organism: Homo sapiens
Source: Enrichr library LINCS L1000 Chem Pert Consensus Sigs
Set type: genes differentially expressed after treatment with a drug or compound
Resource: https://maayanlab.cloud/sigcom-lincs/#/Download

Up-regulated or higher (245):
QPRT DPYSL2 HK2 ICAM2 TSPO ARMCX1 ADK RUFY3 LSP1 ZNF652 MELK S100A7 VAV3 SCD TNIP1 ASPH PLEKHM1 SEMA3C CDC42EP3 IER5 GSTA1 POLR2I BEX1 ISYNA1 MDFIC
G0S2 ALDH1L1 S100A9 ACSL1 IMP4 COG2 RRAGD NEFM ASL ATG7 HNMT GNE ZKSCAN1 BLNK MRPS16 CRYBG1 SORT1 CYB5R2 HPCAL1 TP53I3 ISOC1 SLC7A1 SRPX CDHR1 FKBP1B
SLC5A6 KCNN4 ADGRE5 THBS2 MAL TF NME4 MRPS12 PDE4DIP COQ8A AKR1C2 CTSS SMAD1 SQLE ANXA6 CDC25B SREBF1 ECM1 PLXNB2 SLC38A1 SLC2A10 CAMP GAS6 LTF AMIGO2
CAPG BEX4 DACT1 ANXA11 NDP STUB1 IRAK1 SGCE SOWAHC CHGB EPHX1 PRSS8 MCM5 ANK2 XYLT1 UBE2E3 GALNT6 NPTX2 IPO13 ZIC1 DCK ATP2A3 CRABP2 FGL2 KYNU
SLC47A1 CSRP1 CD44 AKR1B1 GPX3 PLEKHA5 MICALL1 FABP7 AMDHD2 PTX3 FKBP11 HPGD RPL10 TOX CLDN10 CD52 HILPDA IDH2 AKR7A2 RAP1GDS1 SERPINA1 DNASE1L3 FST SFRP1 SPP1
GABRP P3H2 CREM CHI3L1 COG7 A2M NRCAM SDC1 GGH GOT1 BHMT2 PPIF DEPP1 ROCK2 SEL1L3 NETO2 AKR7A3 LONP1 GTPBP8 UBE2G2 PAPSS2 LYN ASB13 MOXD1 RSL1D1
CES1 FBP1 MYBL1 PRKD3 PCLO GPI BHMT TPPP3 FXYD5 ATP5F1D PFKL PAH PIP4K2A SERPINB2 PHLDA2 DHTKD1 HLA-DQA1 FIS1 LPIN1 CDK16 ACOX2 PSCA UGP2 GCHFR ABCC5
NOL3 MDH1 TMT1A PLAC8 LSM7 BCL2A1 NDUFS7 ELN SMC1A IGFBP3 FXYD6 EVI2A TRPV2 ITFG1 TARBP1 ACTG2 UMOD GSTP1 CASP3 PPP1R3C PPFIBP2 NR2F6 KDM3A SLC4A4 NPR3
PLPP3 RIPOR2 PEG10 MRPL23 CD302 SDC2 AHCY EXT1 AOC1 AKR1B10 AKR1C3 ERLIN1 SEZ6L2 GUK1 SNAP25 PROM1 VPS51 CTNND1 ACAT2 FANCL GATM PTN MGLL SERPINA5 DHRS2
KRT19 GAMT FGR RBP4 TMEM214 DSE ALB NUPR1 CXCL12 S100A8 ADI1 DIPK1A AZGP1 TM4SF1 RNH1 MTG1 HLA-DPB1 QPCT PEG3 HLA-DPA1

Down-regulated or lower (240):
ABCA1, ABCC4, ADAM10, ADARB1, ADGRG6, AGR2, AHNAK2, AIDA, AMACR, ANKRD11, ANKS1A, ANTXR1, APBB2, ARHGAP29, ARPP19, ATP6AP2, B4GALT1, BACE2, BEX3, BIK, BMP2, BPGM, BRD3OS, BRD4, CALD1,
CAPRIN1, CASP7, CBX3, CCT6A, CD9, CDC42, CDC42EP4, CDH17, CDSN, CELSR1, CHL1, CHRNA3, CLEC1B, CLEC2B, COL15A1, COL18A1, COL3A1, COL4A2, COL4A5, COL5A2, CPS1, CPT1A, CSGALNACT1, CST4, CXCL13,
CXCL14, CXCL9, CYP1A1, CYP26B1, DAXX, DBN1, DCBLD2, DEGS1, DIO2, DIRAS3, DMBT1, DOK4, DSC1, DSG1, DSP, DSTN, E2F2, E2F3, EFEMP1, EGR3, EIF3M, EIF4G1, ELK4, ENAH, EPAS1,
EPPK1, F2RL1, FASTKD5, FBXO28, FLRT3, FNBP1L, FOXF1, FOXF2, FOXO1, GAB2, GABARAPL1, GAL, GALNT2, GASK1B, GATA6, GCH1, GEM, GLO1, GNA13, GNAI1, GNG10, HAL, HAVCR1, HDAC1, HLA-B,
HNRNPA0, HNRNPH1, HNRNPU, HOXC6, HSP90AA1, HSPA1A, HSPA8, ID2, IDE, IFI27, IGF2BP3, IGFBP2, IL6ST, IRS2, ISL1, ITPR1, JARID2, JUP, KIAA0040, KLF13, KLK2, KLK6, KRT1, KRT10, KRT18,
KRT2, KRT75, LAMC1, LAPTM4B, LBH, LEF1, LGSN, LRIG1, LSM5, MAP3K1, MAP7, MARCKSL1, MAX, MCAM, MCL1, MEX3C, MKNK1, MKRN1, MMRN1, MRFAP1L1, MTUS1, NAT1, NBPF10, NEO1, NFAT5,
NLGN4X, NLRP2, NSG1, NUTF2, NVL, PCDH9, PCNA, PDE4D, PDGFA, PDZRN4, PERP, PF4, PGC, PLPP1, PLS1, PPBP, PPP1R13B, PPP4R3A, PRDX2, PRKCI, PTCH1, PTHLH, PTP4A1, PTP4A2, R3HDM4,
RAB40B, RAD23B, RALGPS1, RAPGEF2, RBPMS, RCAN1, RCN2, REG3A, RELB, RESF1, RET, RFC5, RNF11, RPS26, SAP18, SARAF, SCAMP1, SCP2, SCYL2, SELE, SERPING1, SERPINH1, SET, SFN, SIAH2,
SIK1, SIRT3, SLC22A5, SLC30A1, SLC4A1, SLC6A4, SLCO1B3, SMAD6, SOD1, SOX9, SPRR1B, SPRR2B, SPTBN1, SRC, STIMATE, SULF1, SYBU, TAF15, TAL1, TBXA2R, TESC, TFF1, TFF3, TGFBR2, TGIF1,
TIAM1, TMEM100, TMEM183A, TOB2, TOX3, TPD52L1, TRAPPC3, TWSG1, VPREB1, WT1, WWC3, ZBED2, ZNF226, ZNF281, ZNF654
